Gene set: BCATc-In2
Species: Homo sapiens
Database: Harmonizome dataset DeepCoverMOA Drug Mechanisms of Action
Link: https://pubchem.ncbi.nlm.nih.gov/compound/6914573
Set type: drug perturbation
Association: gene-small molecule associations by differential expression of gene following small molecule perturbation
Measurement: protein expression by mass spectrometry

High expression (100):
USP19, CCDC28A, NR1D2, AGAP1, ABCC9, HYCC1, PLEKHH2, LAMA5, LCP1, PCGF3, SELENOO, H3C1, HMCN1, SLC25A16, MTA1, NDUFAB1, CDC25B, GTF2IRD1, MARCHF6, NLGN2, SFR1, MIDN, AXIN1, PAQR4, BRD7,
FOXRED2, STARD3NL, KMT2B, ADCY10, GATC, AXIN2, EIF4EBP1, PBX3, HAS3, MAGEF1, F8, PITX2, SEZ6L2, COA4, MYH7, HOXB4, USP27X, N4BP3, TFAP4, AZGP1, RASAL1, RARG, SSNA1, ZWINT, TMEM126B,
CORO2A, BORA, RBPJL, LRP1, ENC1, EIF4EBP2, NAAA, MRPL50, ATP8B1, ESAM, COA6, MT1F, TMLHE, TRAF3IP2, PUM1, GATA2, NOLC1, ARSK, PDCD5, HACE1, EEF1A1, CD276, PSMB9, ASDURF, LCOR,
ZNF22, MLXIPL, TPM4, BOD1, HBS1L, TNNC2, NAT14, MED10, VAV1, PROSER3, SLC7A6, SPIRE1, FBXO17, RNF111, ITGB3BP, DEAF1, TTC39A, UQCRH, PLEKHG5, TMEM231, TIMP3, BAG4, TSC22D2, CLTA, COMMD2

Low expression (99):
- HBB (hemoglobin subunit beta)
- ATP8B2 (ATPase phospholipid transporting 8B2)
- COMMD6 (COMM domain containing 6)
- PLCD1 (phospholipase C delta 1)
- FTL (ferritin light chain)
- CACNB3 (calcium voltage-gated channel auxiliary subunit beta 3)
- PLD1 (phospholipase D1)
- FAM199X (family with sequence similarity 199, X-linked)
- RELT (RELT TNF receptor)
- SGSH (N-sulfoglucosamine sulfohydrolase)
- C11orf98 (chromosome 11 open reading frame 98)
- BHLHE40 (basic helix-loop-helix family member e40)
- CCDC158 (coiled-coil domain containing 158)
- BCKDHB (branched chain keto acid dehydrogenase E1 subunit beta)
- BBS9 (Bardet-Biedl syndrome 9)
- ARL13B (ARF like GTPase 13B)
- TMEM263 (transmembrane protein 263)
- NEIL3 (nei like DNA glycosylase 3)
- SFXN5 (sideroflexin 5)
- CCDC34 (coiled-coil domain containing 34)
- EWSR1 (EWS RNA binding protein 1)
- ARHGEF40 (Rho guanine nucleotide exchange factor 40)
- CARD10 (caspase recruitment domain family member 10)
- FERRY3 (FERRY endosomal RAB5 effector complex subunit 3)
- ZNF460 (zinc finger protein 460)
- KCTD2 (potassium channel tetramerization domain containing 2)
- ZNF711 (ZFX family zinc finger ZNF711)
- MID1IP1 (MID1 interacting protein 1)
- TMEM59 (transmembrane protein 59)
- AURKAIP1 (aurora kinase A interacting protein 1)
- MBOAT2 (membrane bound glycerophospholipid O-acyltransferase 2)
- SVIP (small VCP interacting protein)
- TFDP2 (transcription factor Dp-2)
- RASSF5 (Ras association domain family member 5)
- ZBTB6 (zinc finger and BTB domain containing 6)
- SLC25A38 (solute carrier family 25 member 38)
- TBCEL (tubulin folding cofactor E like)
- MRPL35 (mitochondrial ribosomal protein L35)
- ZNF791 (zinc finger protein 791)
- CD63 (CD63 molecule)
- GJC1 (gap junction protein gamma 1)
- CMPK2 (cytidine/uridine monophosphate kinase 2)
- FTH1 (ferritin heavy chain 1)
- DDX3Y (DEAD-box helicase 3 Y-linked)
- CCDC90B (coiled-coil domain containing 90B)
- SLC27A3 (solute carrier family 27 member 3)
- ISL2 (ISL LIM homeobox 2)
- FAM133A (family with sequence similarity 133 member A)
- AP5Z1 (adaptor related protein complex 5 subunit zeta 1)
- MFSD6 (major facilitator superfamily domain containing 6)
- NDUFAF3 (NADH:ubiquinone oxidoreductase complex assembly factor 3)
- FGG (fibrinogen gamma chain)
- OTC (ornithine transcarbamylase)
- PPM1L (protein phosphatase, Mg2+/Mn2+ dependent 1L)
- ASAP3 (ArfGAP with SH3 domain, ankyrin repeat and PH domain 3)
- TNFRSF21 (TNF receptor superfamily member 21)
- SPTB (spectrin beta, erythrocytic)
- KCNAB2 (potassium voltage-gated channel subfamily A regulatory beta subunit 2)
- HNRNPC (heterogeneous nuclear ribonucleoprotein C)
- RPL37 (ribosomal protein L37)
- SIAH2 (siah E3 ubiquitin protein ligase 2)
- HPX (hemopexin)
- FAM110C (family with sequence similarity 110 member C)
- FGD4 (FYVE, RhoGEF and PH domain containing 4)
- EPHB3 (EPH receptor B3)
- GRAMD2B (GRAM domain containing 2B)
- DCHS2 (dachsous cadherin-related 2)
- SLC39A8 (solute carrier family 39 member 8)
- PIP4P2 (phosphatidylinositol-4,5-bisphosphate 4-phosphatase 2)
- PCBD2 (pterin-4 alpha-carbinolamine dehydratase 2)
- COP1 (COP1 E3 ubiquitin ligase)
- SULT1A3 (sulfotransferase family 1A member 3)
- LAPTM4A (lysosomal protein transmembrane 4 alpha)
- ITM2B (integral membrane protein 2B)
- ZNF516 (zinc finger protein 516)
- LMBRD1 (LMBR1 domain containing 1)
- KLF4 (KLF transcription factor 4)
- PSMB10 (proteasome 20S subunit beta 10)
- DUS4L (dihydrouridine synthase 4 like)
- LRP10 (LDL receptor related protein 10)
- TIMM17B (translocase of inner mitochondrial membrane 17B)
- ZER1 (zyg-11 related cell cycle regulator)
- RMND5B (required for meiotic nuclear division 5 homolog B)
- NUDT14 (nudix hydrolase 14)
- TMEM51 (transmembrane protein 51)
- PRXL2A (peroxiredoxin like 2A)
- TCOF1 (treacle ribosome biogenesis factor 1)
- FAU (FAU ubiquitin like and ribosomal protein S30 fusion)
- TICAM1 (TIR domain containing adaptor molecule 1)
- MRPL34 (mitochondrial ribosomal protein L34)
- TAF1B (TATA-box binding protein associated factor, RNA polymerase I subunit B)
- FBXL14 (F-box and leucine rich repeat protein 14)
- C8orf76 (chromosome 8 open reading frame 76)
- POC1B (POC1 centriolar protein B)
- UROS (uroporphyrinogen III synthase)
- SIGIRR (single Ig and TIR domain containing)
- IL10RB (interleukin 10 receptor subunit beta)
- FGB (fibrinogen beta chain)
- METTL22 (methyltransferase 22, Kin17 lysine)
